Set: MCL1
Species: Homo sapiens
Database: Enrichr library LINCS L1000 CRISPR KO Consensus Sigs
Set type: genes differentially expressed after knockdown, knockout, mutation or overexpression of the named gene
Resource: https://maayanlab.cloud/sigcom-lincs/#/Download

Up-regulated or higher (243):
DGKZ, AMIGO2, SLC36A1, FGF2, GGT1, NRIP3, LRP8, ARMCX1, PYCARD, FST, SLC3A1, TRPV2, EREG, PHACTR1, PAK1IP1, PLAC8, NELL2, MYBPC2, WIPF1, HTRA1, MEF2C, FXYD2, NADK, ADCY1, LY75,
DEPTOR, IL7R, ELN, MYOF, NID2, DACT1, MYL5, GPI, SCGB2A1, MARCKSL1, TNFRSF11B, PLAAT3, NANS, MLPH, PRPS2, TUBB6, TIMM22, MS4A1, CXCL5, HDAC9, CYBA, TBXA2R, BICC1, LXN, GATA6,
CGA, IL16, LAMP5, LRRC8D, CD52, PSMB5, BAMBI, HSPB7, RBM34, CLIC3, CTSD, LGR5, LTBP2, LSM5, ABCC4, LGALS2, NANOG, S100A9, ARHGAP22, LTF, RGS13, PTX3, DNAJB14, GADD45A, S100A8,
CIAO3, PLPP2, ISYNA1, MCTP1, ATP10A, LCP1, TEX30, NEFH, BTK, FXYD5, ATP8A1, PMEL, HPGD, NUDT11, MICAL2, LDOC1, GNG11, SORT1, DKK1, SOX10, SIRPA, RAB29, MFAP3L, DDAH1, NT5E,
CHAC1, FZD2, CEMIP, SELL, SGK1, SMC1A, SLC2A1, POSTN, LRP2, NFU1, AKT3, ATP6V1D, APOBEC3B, PRPF4, HBD, SMS, NUAK1, RIPOR2, ITPA, FBP1, PFKP, TOB1, CLEC7A, RECK, P4HA1,
RPS27L, IGFBP6, TP53I3, IER5, IKBKE, CA12, FOLR1, SOCS2, TST, RHOBTB1, NTS, SERPINE2, POLR2I, LYN, PBLD, EGR2, HEPH, SLC5A6, CKM, SLC25A14, TRAPPC6A, SUV39H1, EHD1, TSPYL5, TFPI2,
ATOX1, NUDT9, MYB, ERCC1, GREM1, GPX2, EVI2A, AKR7A2, CAMP, CCND3, CD38, CD200, RRS1, SYNJ2, RBFOX1, ARPC4, TRAPPC4, MAD2L1, PAPSS2, ENC1, DOCK10, RND3, SPINT2, ANXA4, PODXL,
ADM, KYNU, TIMM10, CDC42EP3, PHYH, STS, LUM, CTPS1, VNN1, CCNA1, TIMM9, PRR16, NVL, DCT, KRT8, GSPT2, VEGFC, OXTR, LRRC15, SLC25A24, RGS10, VTCN1, P3H2, SULF1, AKR1B1,
LOXL2, MAGEA3, BMP4, BCL2A1, GSTM3, FOS, CD48, S100A4, TAX1BP3, SLC4A4, TMEM164, GRAMD1B, PUDP, BIN1, NAV3, ASRGL1, GALC, ZNF586, RCN1, FEZ1, CHFR, ERBB4, IRF4, TFF1, ADO,
MAMLD1, GMPR, VDR, PHLDA1, CNN2, RRAS2, CHI3L1, HPRT1, PLEKHM1, PTK2B, CEBPG, CCR2, MGAM, PHLDA2, BASP1, CHST2, S100A12, TMEM158

Down-regulated or lower (248):
PRDX2 FKBP5 ETS2 AKR1C2 GTF2I SPTBN1 SPRED2 SDC3 IL13RA2 PCOLCE MCL1 CASP10 C1QB ALOX5 GLUL MAOA HSPB8 SMARCC2 SYNE2 MGP ARG2 IFI27 CD164 TCEAL9 GDE1
SERPING1 CDO1 C1S PCSK1 NFATC3 CXCL1 PCMTD2 HMBOX1 PSAT1 MAPK13 NR4A1 VWF PUM1 RHOA PHF11 MAFB DNAJC12 IL1A BAALC TAF9B HYAL1 ELAVL1 MEOX2 ADAR RUFY2
CLCA2 NPIPA1 TRIM9 CCND2 RAB23 CTSC IRS2 SELENOP TAGLN2 GPR87 RGS5 SAT1 CFB IGFBP2 A2M PLTP CAV1 EIF4G1 LRIG1 CD209 TMPRSS11E RAB5C C1QA TNFSF10 CEACAM6
SLC9D1 EXOC5 MAB21L2 CASP2 RANBP9 MECOM CCL18 CXCL14 SCAMP1 SORD COL4A5 DIO2 HSP90AB1 CLDN1 UGT2B4 SERPINA5 YBX3 NFIB SLC39A6 SCGB1A1 CAPZB RNASE1 ZFP36L1 SPARC EDN3
LMO4 RNF167 ASCL1 CST3 NCK1 RHOB C1R ZNF395 HSPA8 PLA2G2A ALDH1A3 YES1 ACKR1 CD99 TCIM CXADR ZFYVE21 FAM3C SFTPB SF3B1 CP CSNK1A1 ARAP2 ARHGDIB AQP3
CFI TMEM176B SYBU ABAT SLC6A15 DEFB1 ACACA ZFHX4 MSX1 STAT3 CALD1 RBBP4 HLA-B ACSL6 ACTB NEBL SDC2 CHP1 SPARCL1 FGF13 CLIP1 PRNP ABCG1 SQLE PTCH1
IGFBP5 SCYL2 PGC MAN2A1 AKR1B10 ELL2 LRRFIP1 SCG2 TGFBR2 KIFAP3 TUBB2A FOXO3 TFPI MXI1 KLF6 SCNN1A RGCC ARHGAP29 CHRDL1 CTNNA1 CPE TXNIP TMEM230 TF LMAN1
RSRC2 PER1 IFI44L ARL5A SNTB1 STAB1 SRSF4 CNN3 PALMD CHIC2 COLEC12 ERGIC3 EIF5A UNC50 N4BP2L2 CANT1 MSMO1 SRSF1 GRIA2 COPS7A F3 KDM5D TFDP1 EMP1 S100P
S100A14 SHC1 FADS2 COG5 FZD6 SRSF5 GNAS RDX SOBP F13A1 METRN CXCL6 ZBTB16 GOLM1 S100A2 HSPB1 PTPRZ1 RPS4Y1 GSTA4 STOM BCHE PTPN13 MTUS1 DHRS2 SCEL
XPO7 TUBB2B OLFML2B KANK2 CLU TMEM100 TSPAN13 SCD ODAM TGFBI E2F2 HSPA4L GLUD2 HSP90AA1 BTG3 EIF1AY ITGA6 CAV2 AQP1 RAPGEF2 ELP1 MMP10 HMGCS1
